Myotonic Dystrophy 2 Markes In Human Frontal Lobe GSE68890
Mus musculus, Enrichr library HDSigDB Mouse 2021

Study: GSE68890
Set type: gene signatures collected for Huntington's disease research
Resource: https://www.hdinhd.org/

Genes (27):
Ddx11, Ifitm1, Psca, Vit, Vnn1, Shmt2, Slc7a3, Anxa8, Slc7a5, Rho, Ptprf, Tmem255b, Tktl1, Glmp, Creb3l3, Smoc2, Gsdme, Cfap20dc, Plekhs1, Slc46a2, Rbpjl, Defa31, Ifitm2, Gdpgp1, Rgl2,
Matn1, Pkd1l2
